Set: NR1I3 KNOCKIN MOUSE GSE40120 CREEDSID GENE 3069
Species: Mus musculus
Database: Enrichr library TF Perturbations Followed by Expression
Study: GSE40120
Set type: genes differentially expressed after knockdown, knockout, mutation or overexpression of the named gene
Resource: http://www.ncbi.nlm.nih.gov/geo/

Up-regulated or higher (261):
Nop58 Cyp17a1 Avpr1a Socs2 Junb Klf10 Lbp Col1a2 Ell2 Gbp6 Fos Sat1 Prox1 Slc41a1 S100a9 Rab30 Cap1 Sec14l4 Ier3 Marco Slc38a2 Efna1 Lrg1 Bckdhb CSF2RBP1
Errfi1 Hnf4a Wsb1 Plac8 Col3a1 Hao1 Cebpd Elovl5 Aass Heatr1 Clpx Tacc2 Prxl2b S100a6 Retsat Dnajc3 Sap30 Saa4 Tat Slc7a2 Rpap3 Tmem184c Trim24 Oat Ptp4a1
Rnf103 Bicc1 Cbfb Gpx3 Map7d1 Nudt7 Slc25a47 Clp1 Nfil3 Hyi Alox5ap Pim3 St3gal4 Gck Hnrnph2 Syt12 Per1 Gas6 Tirap Cdkn1a Hspd1 Fn1 Ell Qpct Chka
Derl3 Rcl1 Zfp36 Obp2a Scarb1 Ik Steap4 Helz2 S100a8 Cemip2 Cfh Slc45a3 Pdgfc Crybg1 SAA3P Foxa3 Mgp Gnat1 Hipk3 Dusp1 Chac1 Creb3l2 Rusc2 Lysmd3 Abca1
Ldha Ddit4 Timp1 Slc39a14 Nrbp2 Eps15 E2f8 Cyb561 Eif1 Nnmt Actg1 Usp33 Parp14 Ccnf Gadd45g Pnrc1 Ptpn1 Acot1 Bhmt Hamp Egfr Hmox1 Hsp90b1 Serpine1 Pawr
Tgm1 Glul Ung Prtn3 Serpina10 Cebpb Skap2 Zfp36l1 Rgs5 Bnip3 Lyve1 Ctsf Gpcpd1 Il13ra1 Fgf1 Gjb2 Ifrd1 Socs3 Dstn Lpgat1 Rhob Atp2a2 Adamts1 Plin5 Serpina12
Itih3 Polr2k Foxq1 Lcn2 Onecut1 Sowahc Ctsc Fus Lpin1 Litaf Myd88 Tnfrsf1a Cygb Ibtk Cxcl1 Parp16 Fabp5 Adam9 Cox6b2 Gja1 Nfkbiz Bcl3 Sgms1 Ier2 Nucb2
A2m Saa2 Klf2 Nampt B3galt1 Cd24a Snx17 Creld2 St6gal1 Fkbp5 Apcs Papss1 Snx10 Plin2 Cyp39a1 Lrrc8a Dnajc12 Nup210 Tgm2 Kdm2b Slc30a5 MT2A Akap12 Grn Tifa
Herpud1 Fbxo31 Ugcg Apobec1 Igfbp1 Dnajb9 Skil St3gal5 Spp1 Acot9 Osmr Thbd Ccn2 Egr1 H3f3b Slc17a2 Arl2bp Adat2 Eppk1 Tstd1 Tlr2 Tent5c Gsn Plk3 Il17ra
Acox1 Dmbt1 Crp Mat1a Slc41a2 Flnb Krt19 Usp18 Plekha1 Il1r1 Hspa5 Jun Gdpd3 Cd14 Tiparp Plscr1 Irf6 Scara5 Abhd1 Inhbb Nrp1 Xdh Tars1 Btg2 Stat3 Saa1
Slc16a1 Dennd2b Jmjd1c Ccnl1 Mocs1 Map3k1 B4galt1 Crybb3 Atg16l1 Cyp7b1

Down-regulated or lower (242):
Abcc2, Abcc3, Abcc6, Abcd2, Acss2, Acy3, Adh4, Adhfe1, Adra1b, Adss1, Agl, Ak2, Akr1d1, Alas1, Aldh8a1, Amd1, Ammecr1l, Amy1, Ank3, Ankrd33b, Aox1, Aqp8, Arhgef10, Arpp19, Arsa,
Aspa, Atraid, Avpi1, Bcar3, Bdh1, Bid, Bik, Blvrb, Cavin2, Cbr1, Ccn4, Cdk18, Cers2, Cfap20, Chac2, Chn2, Ciapin1, Cilk1, Cldn3, Cnmd, Coq7, Ctsh, Cyb5b, Cyp1a2, Cyp26a1,
CYP2G1P, Cyp4b1, Cyp7a1, Dapk2, Dbp, Dct, Dhcr7, Dhfr, Dhrs7, Dio1, Dnmbp, Dusp6, Echdc2, Eepd1, Ehd3, Elovl2, Elovl3, Entpd5, Ephx1, Ethe1, Fabp2, Fads1, Fads2, Fam20c, Fbxo21,
Fcgr2b, Fdps, Fdx1, Fgfrl1, Fhit, Fmo5, Foxa1, Frg1, Fzd8, G0s2, G6pc1, Gadd45b, Gas1, Gas2, Gatm, Gclc, Gdf15, Glo1, Gm2a, Gmnn, Gna14, Gprc5c, Gpx4, Grb7, Gsta1,
Gsta2, Gsta3, Gsta4, Gstm1, Gstm2, Gstm3, Gstm4, Gstt1, Gstt2, Gypc, Hacd1, Hes6, Hint3, Hjurp, Hmgcs1, Hpgd, Hsd17b12, Idh2, Ifrd2, Igfbp2, Igfbp3, Igsf5, Inmt, Irs1, Katna1,
Kcnk5, Kdr, Lect2, Lipa, Lpcat3, Lpl, Lratd1, Lsm10, Lsm14b, Mad1l1, Mcrip2, Meig1, Mettl27, Mrc1, Mrpl14, Mrps28, Msmo1, N4bp2l1, Naglu, Ndufs5, Nedd9, Nipsnap1, Npc1, Nqo2, Nr1d1,
Nr1i3, Nr2f2, Nsdhl, Oit3, Ormdl1, Osgep, Oxld1, P2rx4, Papss2, Pctp, Pde4b, Pde9a, Pgap2, Pla2g12a, Pla2g6, Pmvk, Ppara, Prune1, Pth1r, Ptprb, Ptprf, Pts, Rarb, Rasal2, Rbp1,
Rdh11, Rdh16, Reln, Rpl22l1, Rps9, Samd8, Selenbp1, Sema4g, Serpina6, Setd4, Sgk2, Sgpl1, Siva1, Slc13a2, Slc15a4, Slc16a7, Slc22a1, Slc23a1, Slc23a2, Slc25a23, Slc25a37, Slc25a42, Slc26a1, Slc29a1, Slc2a2,
Slc39a11, Slc40a1, Slc46a3, Slc47a1, Slc6a13, Smad6, Smpd2, Snhg6, Acat2, Spast, Spsb4, Stab2, Stard4, Stbd1, Stmn1, Sult1c2, Sult1e1, Tbcel, Tcea3, Tgds, Thnsl2, Timmdc1, Tk1, Tkt, Tlr5,
Tm7sf2, Tmem150a, Tmem53, Tmem9, Tmem97, Tmtc4, Tnfaip2, Tnfaip8l1, Tpmt, Tprkb, Trib3, Tsku, Tspan7, Upp2, Vps37b, Ybx3, Zfyve21
